Set: CRCGN017_MCF10A.WT.HP_24H:K20
Species: Homo sapiens
Database: Harmonizome dataset Carcinogenome Chemical Perturbation Carcinogenicity Signatures
Description: sodium 4-((e)-{5-methoxy-4-[(e)-(4-methoxyphenyl)diazenyl]-2-methylphenyl}diazenyl)benzenesulfonate 33.2 um perturbation at 24 h in MCF10A.WT.HP (Carcinogenome)
Set type: small molecule perturbation
Association: gene-small molecule perturbation associations by differential expression of gene following small molecule perturbation
Measurement: gene expression by L1000 assay

Increased expression (64):
PTGS2, IGHMBP2, PPP1R13B, VGLL4, HLA-DMA, TIAM1, MSRA, WIF1, MNAT1, MAP7, CCP110, DNM1, CNPY3, SLC11A2, RELB, E2F2, TULP4, CLASRP, EPHB3, LSR, PLS1, DAPK2, MKNK1, NSMF, PGGHG,
CDKN2A, SYMPK, SIPA1, EDAR, EML3, LGALS8, MELTF, NPIPB6, ZNF768, ZNF629, USP19, MAGEF1, INPP5J, DEPDC5, B3GAT3, GTF2H4, CNRIP1, RAD54L2, YJU2B, ESRRA, INPPL1, PPIL2, TPD52L1, PRUNE1, RSRC2,
AP1B1, SPTBN5, NR3C1, ZNF282, SKI, STRA6, PATZ1, IL36A, PRPF19, TSR2, PRL, DZANK1, SPDEF, RAB27A

Decreased expression (27):
- PCCB (propionyl-CoA carboxylase subunit beta)
- MT2A (metallothionein 2A)
- CCNB1 (cyclin B1)
- CCNB2 (cyclin B2)
- BASP1 (brain abundant membrane attached signal protein 1)
- TARBP1 (tRNA guanosine 2 -O-methyltransferase TARBP1)
- AKR7A2 (aldo-keto reductase family 7 member A2)
- ETFB (electron transfer flavoprotein subunit beta)
- HMG20B (high mobility group 20B)
- NGRN (neugrin, neurite outgrowth associated)
- G3BP1 (G3BP stress granule assembly factor 1)
- MT1X (metallothionein 1X)
- SMNDC1 (survival motor neuron domain containing 1)
- WASHC4 (WASH complex subunit 4)
- PPP2R3C (protein phosphatase 2 regulatory subunit B''gamma)
- XPNPEP1 (X-prolyl aminopeptidase 1)
- MACIR (macrophage immunometabolism regulator)
- CRYZ (crystallin zeta)
- ORC6 (origin recognition complex subunit 6)
- CIB1 (calcium and integrin binding 1)
- MARCHF8 (membrane associated ring-CH-type finger 8)
- STN1 (STN1 subunit of CST complex)
- SMG8 (SMG8 nonsense mediated mRNA decay factor)
- TBPL1 (TATA-box binding protein like 1)
- MTFR1 (mitochondrial fission regulator 1)
- RAD51C (RAD51 paralog C)
- CBR3 (carbonyl reductase 3)
